Gene list: Ciprofloxacin-450 mg/kg in Corn Oil-Rat-Liver-1d
Species: Rattus norvegicus
Database: Enrichr library DrugMatrix
Set type: genes differentially expressed in rat or human cells and tissues after a compound
Resource: https://ntp.niehs.nih.gov/drugmatrix/

Up-regulated or higher (327):
Dync1i2, Plau, Ccs, Abhd2, Slc19a2, Serping1, Lamtor2, Sigmar1, Ppm1a, Shfl, LOC120102456, Rarres2, Hpn, Cnpy3, Ndufb8, Myh9, Adamts1, Itih4, Erp29, Shmt2, Psmd6, Ces1e, Tars1, Rdh11, Tob2,
Ctdsp1, Lypla1, Mvk, C4bpb, RGD1565889, C4bpa, Pcyt2, Ldha, Ahcy, P4hb, Tarbp2, Ctbp1, Anpep, Acsl4, C1qb, Hhex, Sc5d, Sec11a, Fos, Tmem53, Aldh16a1, Apoa2, Pgrmc2, Dram2, Tacr1,
Dcxr, Txnip, Cyp51, Khk, Cpt1a, Tm4sf4, Tmem254, Znrf1, Kynu, Tat, Cyb5a, Icam1, Gsta3, LOC302085, Mbl1, Golga7, Kdelr1, Cyp2c11, Oaf, Sdf2l1, Gckr, Vtn, Lrp11, Lamp1, Ywhah,
Gamt, Ubl4a, HSD3B, Grpel1, Cuta, Snw1, Itih3, Ebp, Ier2, Glod5, F10, Slc27a2, Mpst, Glyatl2, Fetub, RGD1565157, Upb1, Spp2, Nr0b2, Slc25a3, Asgr1, Btg2, Atp5mc1, Fbp1, Pdk1,
Nrep, Proc, Sephs1, Ldhal1, Sdf4, Nlgn2, Mgat1, Serpina3c, Dnajc3, Acox3, Dusp11, Puf60, Pfdn5, Tns1, Mpc1, Carhsp1, Fads1, Rnd2, Amacr, UGT1A6, Trappc6a, Msmo1, Psmd9, Oxa1l, Fkbp1a,
Mst1, Cd1d1, Ctsh, Pacsin3, Manf, G6pc1, Popdc2, Apoa5, Auh, C1h19orf12, Tsc22d1, Fgb, Id3, Glul, Kat2b, Sod1, Cp, Mat1a, Psmb7, Slc66a2, Acta2, Trim28, Slc22a1, Ctsc, Atp5f1a,
Scp2, Eef2, Cox19, Pdia4, Mif, Yipf5, Zfp598, Cxcl12, Acly, Cideb, Trir, Chka, Psmd2, C5h1orf210, Ang, Prph, Rnf19a, Plg, Zfp36l1, LOC120101643, Rpl18, Pnrc1, Baat, Adora3, Stard10,
Creld2, Psmb10, Rnase4, C1s, Cpn1, Tmem205, Nr2f6, Lrp1, Wbp2, Rpsa, Mrps30, Hnrnpk, Rnf8, Araf, Gjb1, Fabp1, Degs1, Prdx1, Cebpa, Ypel3, Maf1, SULT1C1, Clu, Serpina3m, Psmd3,
Zfp36, Akr1d1, Kank1, Akr1a1, Fbxw11, Herpud1, Nipsnap1, Fcna, Csrp1, Rnf114, Mpnd, Fads2, Asgr2, Inpp5d, Tyrobp, C1qa, Apcs, Nipsnap3a, Gchfr, Isyna1, Apoa1, Alad, Klkb1, Lcat, Marchf6,
Tst, Arf4, Acadm, Ugdh, Nfe2l2, Plbd2, Msrb1, Acsl3, Rnf128, Slc6a13, Jun, Eif4e2, Mvd, Fmo1, Farsb, Mrps35, Abcb11, Cpq, Zfyve21, Rdh7, Ssr2, Ei24, Xylb, Pmvk, Cfi,
Gnmt, Slc22a7, Arf5, Bsg, Pfkfb1, Cyp2a2, Gne, Selenbp1, Dennd5a, Orai1, Stbd1, Tnfaip1, Stap2, Nudt16l1, Azgp1, Fabp7, Wbp1l, Crot, Gnb1, Fdft1, Ncln, Dars1, Hadh, Nt5e, Copz2,
Tpt1, Cmpk1, Sccpdh, Ubr4, Gadd45gip1, Abcc6, Serpina11, Pemt, Selenop, Pabir1, Uqcrc2, Trappc1, Gfm1, Tspan12, Cib1, Hipk1, Maob, Avpr1a, Hao2, Idi1, Rps10, Hibadh, Cyp1a2, Grn, Gck,
Rnf5, Ndufs2, Pck1, Crym, Slc25a25, Sult1e1, Bcas2, Decr1, Bet1, Lhpp, Tgm2, Taldo1, Bmp1, Stt3b, Ca3, Prodh2, Slc10a1, Rnls, S100b, Gdi2, Rpl39, Immt, Vegfa, Sult2a1, Srd5a1,
Psme1, Cxxc5

Down-regulated or lower (273):
Aadat, Acaa1b, Acaa2, Acadl, Acox1, Acsl1, Acy1, Adh1c, Adipor2, Adss2, Adtrp, Akr7a3, Alb, Aldh3a2, Aldh6a1, Amfr, Apoc1, Apoe, Asic3, Atp5f1c, Atp5mc3, Atp5po, Atp6ap2, Atp6v1a, Atp6v1h,
Babam2, Banf1, Bckdhb, Bola1, Bri3, Btbd2, Btf3, Bzw1, C17h6orf62-ps1, C18h18orf32, C3, C9, Calm2, Capn15, Cavin3, Ccdc59, Ccl6, Cd302, Cd8b, Cdo1, Cdv3l1, Cept1, CES5, Chmp5, Churc1,
Cisd1, Cisd3, Clp1, Clpp, Cmbl, Cmc1, Commd5, Comt, Cops9, Copz1, Cox18, Cox7b, Cpb2, Creg1, Cul3, Cycs, Cyp2c22, Cyp2c6, Cyp2e1, Cyp3a18, Cyp3a23-3a1, Cyp7a1, Dalrd3, Dapk1, Ddx6,
Depp1, Derl1, Dhrs1, Dhtkd1, Dnajc15, Uox, Dstn, Dusp2, Dusp3, Dynlt3, Echdc2, Eef1b2, Eif2s1, Eif2s2, Enpp2, Ephx1, Ephx2, Esd, Etfb, F5, Faap24, Fam120a, Fbxw5, Ftcd, Fth1,
G0s2, Gabarap, Gars1, Gbe1, Gc, Gclc, Gnpnat1, Gstm1, Gstt3, Hacl1, Hadhb, Hmga2, Hnrnpm, Hp, Hrg, Hsbp1, Hsd17b2, Hspe1, Ibsp, Inhbe, Insig2, Insyn1, Irf2bpl, Isca2, Ivns1abp,
Jade1, Jagn1, Kcna2, Pnp, Lamp2, Lgals8, Lmbrd1, Lsm14a, Ltap1, Lyve1, Macrod1, Map2k5, Map4k3, Mgmt, Mgst1, Mrfap1, Mrpl15, Mrpl28, Mrpl41, Mrps5, Mtarc1, Mtarc2, Napa, Naxd, Ndufaf8,
Ndufb5, Nedd4, Nit2, Nnt, Nomo1, Nop9, Nr1h4, Nudt4, Nudt7, Nupr1, Ola1, Osbpl9, Osgin1, Otc, Pbld1, Pecr, Perp, Pgap6, Pgrmc1, Phb2, Pigr, Pklr, Plpp3, Polr2f, Pon1,
Pon2, Ppa1, Ppcs, Ppp4r3a, Prelid1, Psma4, Psma5, Psma6, Psmb3, Psmc2, Psme4, Pts, Pttg1ip, Pxmp2, Rab11a, Rab5if, Rab6a, Rack1, Rad23b, Rbis, Rbm8a, Rbp1, Rbpms2, Rdh16, Reep6,
Retsat, RGD1309362, RGD1561181, Rheb, Rida, Rnps1, Rpl10, Rpl10a, Rpl23, Rpl32, Rpl6, Rps11, Rps15, Rps17, Rps20, Rps3a, Rps6, Rps8, Rrp7a, RT1-Da, Scarb1, Sdhb, Sds, Sec11c, Sec63,
Selenof, Serpina10, Serpind1, Slc22a18, Slc25a30, Slc37a4, Slc38a3, Slco2b1, Slpi, Smim14, Smpd1, Spcs3, Sptbn1, Ssx2ip, St3gal6, Sult1a1, Sumo3, Swi5, Sypl1, Tbce, Tcp1, Tent2, Tgoln2, Thada, Timm17a,
Tm9sf2, Tmed10, Tmed2, Tmed7, Tmed9, Tmem14c, Tmem150a, Tmem176a, Tsen34, Tsku, Tuba1b, Txn1, Ubl3, Ugp2, Ugt2b15, Uqcrh, Use1, Usp3, Vdac3, Vkorc1, Wsb2, Yrdc, Ythdf3
